Organism: Homo sapiens
Source: Harmonizome dataset DeepCoverMOA Drug Mechanisms of Action
Set type: drug perturbation
Association: gene-small molecule associations by differential expression of gene following small molecule perturbation
Measurement: protein expression by mass spectrometry

High expression (99):
- ANKRD24 (ankyrin repeat domain 24)
- ZSCAN32 (zinc finger and SCAN domain containing 32)
- MDM2 (MDM2 proto-oncogene)
- NR4A1 (nuclear receptor subfamily 4 group A member 1)
- TP53 (tumor protein p53)
- TBX3 (T-box transcription factor 3)
- F5 (coagulation factor V)
- ARHGAP44 (Rho GTPase activating protein 44)
- CLK1 (CDC like kinase 1)
- F10 (coagulation factor X)
- PHLDA3 (pleckstrin homology like domain family A member 3)
- APLP1 (amyloid beta precursor like protein 1)
- CLK4 (CDC like kinase 4)
- PDCD4 (programmed cell death 4)
- TP53I3 (tumor protein p53 inducible protein 3)
- SCN11A (sodium voltage-gated channel alpha subunit 11)
- CYP24A1 (cytochrome P450 family 24 subfamily A member 1)
- SYCP1 (synaptonemal complex protein 1)
- DUSP4 (dual specificity phosphatase 4)
- HBA1 (hemoglobin subunit alpha 1)
- NFKB2 (nuclear factor kappa B subunit 2)
- RELB (RELB proto-oncogene, NF-kB subunit)
- KMT2B (lysine methyltransferase 2B)
- CDKN1A (cyclin dependent kinase inhibitor 1A)
- ABCA3 (ATP binding cassette subfamily A member 3)
- SLC15A4 (solute carrier family 15 member 4)
- SHROOM3 (shroom family member 3)
- NR3C1 (nuclear receptor subfamily 3 group C member 1)
- H2AC18 (H2A clustered histone 18)
- ABCB4 (ATP binding cassette subfamily B member 4)
- ALPK3 (alpha kinase 3)
- ZBTB38 (zinc finger and BTB domain containing 38)
- RREB1 (ras responsive element binding protein 1)
- CD55 (CD55 molecule (Cromer blood group))
- TM7SF3 (transmembrane 7 superfamily member 3)
- LAMA3 (laminin subunit alpha 3)
- FAS (Fas cell surface death receptor)
- CTHRC1 (collagen triple helix repeat containing 1)
- TTC14 (tetratricopeptide repeat domain 14)
- OPTN (optineurin)
- DKK1 (dickkopf Wnt signaling pathway inhibitor 1)
- DLG5 (discs large MAGUK scaffold protein 5)
- ITGA1 (integrin subunit alpha 1)
- TMUB1 (transmembrane and ubiquitin like domain containing 1)
- GAS2L3 (growth arrest specific 2 like 3)
- C5orf24 (chromosome 5 open reading frame 24)
- BIRC5 (baculoviral IAP repeat containing 5)
- ATF6B (activating transcription factor 6 beta)
- REPS2 (RALBP1 associated Eps domain containing 2)
- SPIN4 (spindlin family member 4)
- NEIL1 (nei like DNA glycosylase 1)
- MSANTD3 (Myb/SANT DNA binding domain containing 3)
- SEMA3C (semaphorin 3C)
- DCDC1 (doublecortin domain containing 1)
- COQ8A (coenzyme Q8A)
- FUBP1 (far upstream element binding protein 1)
- ZNF12 (zinc finger protein 12)
- GLMP (glycosylated lysosomal membrane protein)
- H1-2 (H1.2 linker histone, cluster member)
- TRAF4 (TNF receptor associated factor 4)
- H1-10 (H1.10 linker histone)
- ZYX (zyxin)
- KLHL36 (kelch like family member 36)
- ZNF280B (zinc finger protein 280B)
- CDCA3 (cell division cycle associated 3)
- KIF20A (kinesin family member 20A)
- ATF3 (activating transcription factor 3)
- ENKD1 (enkurin domain containing 1)
- VTN (vitronectin)
- MARCKS (myristoylated alanine rich protein kinase C substrate)
- CDCA8 (cell division cycle associated 8)
- TPM4 (tropomyosin 4)
- MYL9 (myosin light chain 9)
- FDXR (ferredoxin reductase)
- INCENP (inner centromere protein)
- MAST2 (microtubule associated serine/threonine kinase 2)
- ACTA1 (actin alpha 1, skeletal muscle)
- FHIT (fragile histidine triad diadenosine triphosphatase)
- NT5E (5'-nucleotidase ecto)
- CD58 (CD58 molecule)
- ABHD4 (abhydrolase domain containing 4, N-acyl phospholipase B)
- CLK2 (CDC like kinase 2)
- HLA-F (major histocompatibility complex, class I, F)
- H1-3 (H1.3 linker histone, cluster member)
- TNFRSF10B (TNF receptor superfamily member 10b)
- LAMC2 (laminin subunit gamma 2)
- PDLIM3 (PDZ and LIM domain 3)
- CMIP (c-Maf inducing protein)
- PLEC (plectin)
- RNF167 (ring finger protein 167)
- LAMA5 (laminin subunit alpha 5)
- NDFIP1 (Nedd4 family interacting protein 1)
- FOSL2 (FOS like 2, AP-1 transcription factor subunit)
- MEGF6 (multiple EGF like domains 6)
- LAMC3 (laminin subunit gamma 3)
- IQGAP3 (IQ motif containing GTPase activating protein 3)
- NHS (NHS actin remodeling regulator)
- HJURP (Holliday junction recognition protein)
- KIAA1210 (KIAA1210)

Low expression (100):
ODC1, BAIAP2, DUSP6, VSIR, PRKCD, AKR1C3, JAG1, CYP1A1, TIAM1, MELK, NGFR, BCAR1, GLCCI1, PHETA1, PRKCQ, N4BP1, CDC42EP2, IFFO1, SEMA7A, B3GNT2, CCPG1, B4GALT5, RPS6KA4, WWC1, CASP2,
RAPGEF5, WWC3, MYO10, ZRANB1, BCAR3, RHPN2, HOXB4, RAB19, AMD1, CRIM1, ZNF417, DNAJB12, FBXW8, TTN, CCNF, DNAJB14, SH3RF1, SYT1, FDFT1, RBMS1, CLCN2, SLC71A2, MACC1, GEM, NES,
WBP2, PRRG1, RHOBTB3, PRKACB, TOR3A, STK4, NKIRAS1, PRSS8, TSR2, ARHGAP29, AP1S2, GSE1, HOXB8, SERPINC1, STK3, NFKBIE, DIP2C, AAGAB, STYK1, CDR2L, ZCCHC2, DENND2B, MID1IP1, LYSMD3, AKAP11,
HSBP1, PIK3C2B, SCD, MCF2L, CDR2, STARD13, KLK6, CDC25C, TTLL4, CDC14A, CDON, SERPINE1, ALDH1A1, LIX1L, ZFAND5, TYRO3, FGFBP1, UBE2C, PCDH1, PNPLA6, CRTC2, ADGRF1, FAM53C, DGKH, MIEF1

Set: Midostaurin
Link: https://pubchem.ncbi.nlm.nih.gov/compound/9829523
